# 4-hydroxytamoxifen 500 nM GSE26298 mcf7:32

Organism: Homo sapiens
Source: Enrichr library MCF7 Perturbations from GEO
Set type: genes differentially expressed in MCF7 cells after a perturbation
Resource: http://www.ncbi.nlm.nih.gov/geo/

Up-regulated or higher (365):
GPX4 AHSA1 POLR2H NEDD8 MRPS33 NBPF10 RPS3 FIS1 SLC25A5 EIF3E CDK4 CYC1 RPS26 HSPA8 RPL35 DYNLL1 NME1 EIF4A3 PSMB3 NGRN CDKN3 YWHAG PTMAP5 HARS1 KRT19
NIT2 SEC13 PSMC5 CDC37 NAA20 UQCRFS1 ATP5MF OST4 CNIH1 CCT7 GDI2 SF3B5 ATP5PD CBX1 TUBB4B VMP1 SULF2 NDUFA12 TOMM7 APEX1 PHB1 ERP29 ARPC3 PSMB5 NDUFB9
LAMTOR5 NDUFB4 SSR2 IMPDH2 RPL4 AURKA MRPS23 ENOPH1 RPL35A FBL SEM1 RPL36 SNRPD2 NDUFS3 FTL AGR3 CMC2 RPS4X KIAA1191 DAD1 LSM7 SLC25A6 PPP1CC RACGAP1 RPS7
RPL13 UQCRC2 HACD3 CIAO2B TPD52L1 MTCH1 HMGN3 PSMC3 GCSHP5 NDUFS5 RPS14P3 HES1 DRG1 MLPH RPL11 IER5 C14orf119 PNN MIF POLR2J PPIB LTAP1 TBCA NBPF11 ODC1
GLRX5 NDUFA8 PGK1 PFN2 RPP21 PRDX6 NOP10 HLA-DRB1 TXN NME1-NME2 RPL24 TBCB AKR1C2 GAPDH PTGES3 PSMD8 HINT1 IER3 RPL13A RAB5IF SNHG19 RPSA CCT3 C1QBP COX5B
ARL6IP1 HMGN2 CIAO2A TPI1 SNHG1 CKS2 NHP2 MRPL14 TMEM14A H2AZ1 AGR2 C19orf33 GGCT TCEAL4 EBPL TUBB STARD3NL RPL8 CXXC5 NAP1L1 LGALS1 RPL18 PSMB4 MYC SNHG8
SNRPF MAGED1 FKBP11 COXFA4 RASGRP1 RAB13 ECI1 RACK1 RCC2 TMEM205 METTL23 PTGR1 SFN COX4I1 IRX3 COX7A2 BOD1 EIF3G NPM1 TALDO1 DNAJB11 MGST1 SOD1 NDUFA1 SEC61G
RPL7A MRPL16 RAN SSB TMEM258 TUBA1B TOMM6 DDX39A PTTG1 ISOC1 SNRPG COX6B1 UQCRB RPLP0P6 RPL17 TPM1 HNRNPA2B1 C6orf141 PFDN5 NOP58 TMA7 RPS16 JPT1 GAS5 UQCRQ
CRYZ ISCU AKR1C3 UQCR10 RPL9 GLO1 PSMA7 STARD10 RPS19 ERH EPB41L4A-AS1 HSD17B10 SNORD104 RPL14 PTRH2 MRFAP1 RPS5 RPL3 UBE2S ATP5PF CCT8 LOC100506847 NAA38 PKIB ZNG1A
MRPS21 CCNB1 SEC31B FAU SNRPB2 BAG3 ATP5F1B ATP6V1F SEC61B SNRPB RPS15 TCEAL3 COX7B SNRNP25 MRPS24 CA2 CYP1A1 PARK7 RPL22 GABARAPL2 PFDN2 PODXL AMZ2 SLIRP POLR2G
ECH1 PCLAF CHCHD2 CUTA ATP6V1E1 EIF3I ZWINT ATP5MC1 RPL36A HLA-DRB5 HMGB1 UFD1 HSPD1 TKT PSMC6 SLC25A3 PRELID1 EIF3D NPC2 FUCA2 ILF2 UGT1A10 CLIC3 NDUFB1 TRMT5
HNRNPAB UQCRH DBI PSMB6 SELENOS EEF1G NACA NOTCH2NLA NHERF1 RPL12 H4C3 HNRNPA1 RPS9 RPLP1 NME3 UTP18 UXT NEAT1 AKR1C1 ARMCX6 PRC1 EMC4 GSTO1 HDAC1 LOC100507625
TUBA1C MRPL3 KARS1 MRPS7 NPIPB5 ATP5MC3 ATP5MG ATP5MK UBE2C EEF1D OCIAD2 PRR11 LAMTOR4 NBPF15 OLA1 MZT2A STUB1 GET1 PHB2 TMEM14B RPS13 GFRA1 TOM1L1 UGT1A4 SNHG6
KPNA2 TMEM64 GTF3A FAM50A ARPC1A NDUFAB1 PSMC1 STOML2 CKS1B PSMD4 COX8A BLVRB PLP2 MICOS10 CCT2 RAD51C HSPE1 BNIP3 TMEM147 LDHA ATP5MJ MRPL36 CETN2 ATP5F1C RTRAF
POP7 PRDX1 SPCS2P4 CCT4 ATP5MC2 AP1S1 PRDX5 STRA13 TRMT112 CDK7 VDAC2 RPL29 EIF3K COX7A2L IMP3

Down-regulated or lower (235):
H2BC12, TMSB4X, HLA-A, ATP6AP1, REEP5, PSAP, XAF1, ARPC2, PLSCR1, IFITM1, IRF2BPL, LOC728825, ATP5F1E, MYL12B, WSB2, TPT1, CD24, CEBPB, ST3GAL5, ACSL3, S100A11, LOC100507328, CSDE1, PNRC1, IGFBP2,
DHRS3, ISG15, NUCKS1, MT-CO2, MALL, ELF3, SHISA5, ITGAV, APOD, LXN, MAL2, VAMP8, B2M, CDH1, EEF1A1, IGFBP3, PRKAR1A, PERP, PCBP1, SUMO2, PPP3CA, H1-0, TAX1BP3, COX6C, BPIFB1,
PPDPF, CAPNS1, PIK3R1, OAS3, PPIC, RAC1, ZFAS1, RPL30, ATOSA, CAP1, TMEM123, CTBP2, RPN2, CEBPD, ZG16B, TMED10, UBC, BZW2, EPAS1, RAB1A, S100A9, MYO1B, CMPK2, JUP, ACTB,
DTX3L, TOP1, SYT1, LCN2, HLA-B, NQO1, BAMBI, RPS8, PPT1, TNFRSF12A, CD55, MIR1244-3, NEDD9, NMD3, NCOA3, IRF9, PTTG1IP, H2BC21, TRIM37, HLA-E, CRABP2, RPL27, LGALS3, CERS2, UBE2V1,
CEACAM6, WFDC21P, ID1, PRR13, HLA-G, PABPC1, IFITM3, HEATR6, IFITM2, CSTA, BST2, GLB1, P4HB, TTC3, GABBR2, MT-ND3, BPIFA1, CSTB, TLE1, MIR22HG, H3P6, KRT18, GNAS, GOLPH3, HLA-J,
SLC12A2, MDK, NRIP1, TMBIM6, TFF1, PDLIM1, NTN4, UBB, IFI6, CDK2AP1, CFL1, CD9, IGFBP5, LGALS3BP, ITM2B, S100P, SARAF, TAP1, UBE2L6, GATA3, EPCAM, DEK, HLA-F, DSP, RPL41,
FBP1, TMBIM4, ANXA2, TSC22D2, HSP90AA1, PIAS3, EIF5, YWHAE, EEIG2, RPL39, DKK1, ATP6V0E1, OAS1, YWHAB, GRN, HLA-C, IFI27, NFKBIA, SCCPDH, PAPSS2, S100A8, HSP90B1, UBE4A, SLC39A6, MUC1,
GPRC5A, ZDHHC7, BASP1, FOS, IFIT1, CEACAM5, NMI, PMEPA1, AQP3, STAT1, SERINC1, APP, TIMP3, MYOF, SCUBE2, IFIT3, S100A16, H2AC19, PTP4A2, SEMA3C, PSMA6, FTH1P5, PSME1, MT-ND2, NET1,
SAT1, SDCBP, MARCKS, SOX4, ZFP36L2, SDC4, SERINC5, LITAF, CLU, PABPC3, CYP1B1, ATP9A, RPL37A, HSP90AB1, CFB, MYD88, NFKBIZ, TNFRSF21, UCP2, CD164, PHACTR2, RPS27, KRT8, ZNF217, TOB1,
EEF2, TGFBI, PSME2, LDOC1, SERPINA3, ATP1B1, H3-3B, CCND1, C3, WWP1

Study: GSE26298
